Organism: Homo sapiens
Source: Enrichr library RNA-Seq Disease Gene and Drug Signatures from GEO
Set type: genes differentially expressed between conditions of a GEO RNA-seq study
Resource: http://www.ncbi.nlm.nih.gov/geo/

Up-regulated or higher (498):
ABCA7, ABCC5, ABLIM1, ABR, AC010970, ACACA, ACADM, ACAT2, ACLY, ACO2, ACSL5, ACTB, ACTN4, ACTR2, ADAR, ADCY7, ADI1, AFF3, AHSA1, AHSA2P, ALDOA, ALOX5, AMFR, ANAPC5, ANXA6,
AP1G2, AP2M1, APEH, APEX1, ARHGAP26, ARHGAP30, ARHGAP4, ARHGEF2, ARLN, ARPC3, ARPC5, ASPH, ATM, ATOSA, ATP13A1, ATXN7L3B, B2M, BACH2, BAZ1A, BCL2, BCL6, BCL7A, BLTP2, BRI3BP, BST2,
BTG2, BTK, C1QBP, CAB39L, CALM1, CALR, CARMIL3, CCDC88A, CCNL2, CCT2, CCT3, CCT5, CD164, CD37, CD74, CDC37, CDK5RAP3, CDV3, CFL1, CHD3, CLMN, CLSTN1, CLUH, CMPK2, CMTR1,
CNN2, CNP, CPNE3, CREBZF, CTSC, CTTN, CYBC1, CYP51A1, DBNL, DCAF12, DCAF7, DCN, DCTN1, DDB1, DDX17, DDX24, DDX5, DDX60, DDX60L, DEF8, DGLUCY, DHCR24, DHCR7, DHX58, DHX9,
DNAJA1, DTX1, DTX3L, DUSP4, DYNC1H1, DYNLL2, DYRK2, EHD3, EID1, EIF2AK2, EIF3B, EIF3C, EIF4A2, EIF4G2, EIF5A, ELL3, ELOVL6, ENDOD1, ENO1, ENTPD4, EPSTI1, ERH, EWSR1, EZR, FABP5,
FADS1, FADS2, FASN, FBXO41, FCHSD2, FCRL3, FDFT1, FDPS, FGD6, FKBP4, FNDC1, FOXO1, FTL, FURIN, FUS, G3BP1, GCH1, GCN1, GGA2, GMIP, GNAI2, GNAS, GNB3, GOLGA8B, GORASP1,
GOT2, GPI, GRAMD1B, GRINA, GRN, GTF2I, HCLS1, HDAC2, HELZ2, HERC1, HERC6, HLA-A, HLA-B, HLA-C, HLA-DPA1, HLA-DRA, HLA-E, HMGA1, HMGCR, HMGCS1, HNRNPA2B1, HNRNPA3, HNRNPR, HNRNPU, HNRNPUL1,
HSH2D, HSP90AA1, HSP90AB1, HSP90B1, HSPA5, HSPA8, HSPH1, IDH2, IDI1, IFI16, IFI27, IFI35, IFI44, IFI44L, IFI6, IFIT1, IFIT2, IFIT3, IFITM1, IGHG1, IGKC, IGKV2-28, IKZF3, ILDR2, INSIG1,
IRAK1, IRF7, IRF8, IRF9, ISG15, ITGB7, ITPKB, IVD, JADE2, JCHAIN, JUP, KHSRP, KLF13, L3MBTL4, LAMP3, LAP3, LCP1, LDHA, LDLR, LENG8, LGALS3BP, LHFPL2, LOXL2, LPCAT1, LPP,
LRIG1, LSS, LTA4H, LUC7L3, MAGED1, MAGEF1, MAP4K1, MAPKAPK2, MAPRE2, MAT2A, MBP, MEGF9, MET, METAP2, MGLL, MLEC, MLF2, MLLT6, MOB1A, MORF4L2, MPRIP, MS4A1, MSI2, MSL3, MSMO1,
MT-ATP6, MT-ATP8, MT-CO1, MT-CO2, MT-CO3, MT-CYB, MT-ND1, MT-ND2, MT-ND3, MT-ND4, MT-ND5, MT-ND6, MT1X, MT2A, MTCL2, MTRNR2L12, MTURN, MVB12A, MX1, MX2, MXD4, MYBBP1A, MYBPH, MYC, MYD88,
MYH9, MYL6, MYO9B, NADSYN1, NAPA, NAPSB, NCF1, NCKAP1L, NLGN4X, NLRP4, NONO, NOP2, NOP56, NOP9, NT5C3A, NUCLEOLIN, NUGGC, NUP210, OAS1, OAS2, OAS3, OASL, ODC1, OGFR, OS9,
OSBPL9, PA2G4, PABPC1, PABPN1, PARP1, PARP10, PARP12, PARP14, PCBP1, PDIA4, PECAM1, PEG10, PFN1, PGK1, PHB1, PHF11, PHF6, PHKA2, PICALM, PILRB, PITX1, PKM, PLCG2, PLD4, PLSCR1,
PML, PNKD, PNP, PNPT1, POLD2, POLR1A, POU2AF1, POU2F2, PPA1, PPIA, PPM1K, PPP1CC, PPP1R9B, PPP2R1A, PPP2R5C, PRDX1, PREB, PRKD3, PRMT5, PRPF8, PRR13, PSAP, PSMB8, PSMB9, PSMD2,
PSME1, PSME2, PTMA, PYGB, RAB11A, RABGAP1L, RALGPS2, RAN, RASSF2, RBBP4, RBCK1, RBM25, RBM6, RCN2, REC8, REPIN1, RERE, RFX5, RGS13, RIGI, RIPOR2, RNF213, RNF31, RPL18A, RPL28,
RPL29, RPS11, RSAD2, SAMD4A, SAMD9, SAMD9L, SAMHD1, SCAF11, SCAF4, SCAMP5, SCD, SEL1L3, SERF2, SERPINA9, SESN3, SET, SETDB2, SF3B1, SHFL, SHISA5, SIAH2, SIGLEC10, SIGMAR1, SLC12A2, SLC25A1,
SLC25A3, SLC35D1, SLC5A3, SLC9A1, SMARCA4, SMARCC1, SMCHD1, SNN, SNRNP200, SNRNP70, SORL1, SOX9, SP100, SP110, SPIB, SPTBN2, SPTLC2, SQLE, SRRM2, SRRT, SRSF1, SRSF2, SRSF3, SRSF5, SRSF6,
SSB, SSTR2, STAT1, STAT2, STAT3, STAT6, STIP1, STX7, SYNCRIP, SYNE2, SYVN1, TAP1, TAP2, TAPBP, TAS1R3, TFRC, TLN1, TMEM123, TMEM131L, TMSB10, TMT1A, TNNI1, TNS3, TOP1, TP53INP1,
TPI1, TRAM2, TRANK1, TRIM21, TRIM22, TRIM25, TRIM44, TRIM5, TRIM56, TRIM69, TRIM8, TRIP12, TSPAN3, TTC7A, TTLL3, TUBA1A, TUBA1B, TUBA1C, TUBB, TUBB3, TUBB4B, TUFM, TYK2, U2AF2, UBA1,
UBA7, UBB, UBC, UBE2L6, UBTF, UCP2, UGGT1, UNC93B1, USF1, USP18, USP7, VCP, VDAC1, WDR77, WNT5A, XAF1, XPNPEP1, YBX1, YWHAZ, ZC3H12D, ZC3HAV1, ZDHHC23, ZNFX1

Down-regulated or lower (496):
EPRS1, PUM2, CCAR1, TRIB2, HSD17B12, RBMX, SCRN1, HSPA9, LUC7L2, DOK3, CRYBG1, CYFIP2, DNAJC15, RAD21, TCF3, YTHDC1, HNRNPH3, CLASP1, SOS1, SETD2, CHTOP, RAB11FIP1, RACK1, FNBP1, PAG1,
KIF5B, ACAP2, UBR4, RUBCN, BNIP2, PTAFR, USP24, RNF145, RPL7, MIDEAS, FAM168B, MCM7, RPL15, SLC3A2, RUMY2, ETS1, LTA, GNA13, MAPK10, HIF1A, SIK2, ATF4, P2RY8, PXK, IARS1,
GEN1, FCRLA, NARS1, TOPBP1, ARPC5L, GLS, RPS3A, SPX, BOD1L1, BBX, PAFAH1B1, RPS18, ITGB1, RGS19, ERBIN, NCOA7, CD24, RPS14, EIF1B, SQSTM1, RB1, LIMA1, RPS27A, SLF2, ATAD2,
CCP110, PTBP1, LSM14A, XPOT, DCK, ASAP1, KCMF1, RPL35A, PAPOLA, RASGRP1, RPS20, ZC3H11A, ATP13A3, GPR18, TACC1, NSD3, BTBD1, TIFA, BRCA1, KDM6B, ATXN2L, SLTM, AP3D1, JMJD1C, HECA,
EBF1, CKAP5, PPP1R15B, MED1, EIF3L, TAF15, CTCF, CDCA5, HNRNPK, CBLB, RPL41, SFPQ, HMGB1, BIRC6, CNIH1, RPL26, TMED10, RPS12, NUDT21, ANKRD28, RPS21, WDR33, CBL, EIF4B, CNOT6L,
TUBE1, RPL24, HLA-DRB1, USP34, FAM167A, RPS29, KLHL5, RPL13A, INIP, WNK1, DIP2B, PHIP, SHMT2, FCRLB, FCGR2B, NCAPD2, DDIT3, ETV5, WDR19, HAX1, RPS5, PAX5, UBA2, SLCO3A1, RPS16,
GGNBP2, CSK, SOCS4, MEF2B, BRAF, EEF1G, RPL27, NAP1L1, PSAT1, UBR5, SLC43A1, GFPT1, SIRT1, EGR1, RNPS1, STK39, RTN3, NEMP1, DRAM2, CHAC1, SLC1A5, RPL18, GARS1, ZCCHC8, ZBED3,
RCC2, EIF2S2, SNAPC1, CBFA2T2, HNRNPF, RPL9P8, HLA-DQB1, MFHAS1, BTF3, MAP2K6, CRTC3, YARS1, RPS6, TRIB3, SRSF11, NCAPG, ASNS, EIF1, ROCK1, SNX25, ABI2, RPL8, ERP29, TCF12, STRN,
SLC16A1, SOCS7, MIA2, SLC7A5, PCNX1, RPS2, CKS1B, SSRP1, TMPO, RMND5A, CD180, RAP1GDS1, RUMY1, CEP350, TRA2B, RPLP0, E2F1, RPL17, ZFP91, RAB14, UBE2S, ANKRD13A, RPL32, CD79B, RO60,
SLC7A1, MTHFD2, NFE2L1, RPL11, CDC42SE2, MTHFD1L, HNRNPLL, OAZ1, NCOR2, SERINC3, SLC38A1, NF1, DOCK11, SESN2, SARS1, UBE2H, DYRK1A, PLK4, BANK1, SMC4, KTN1, MARS1, RAB3GAP1, OGT, RPL35,
ATF5, TNFRSF10B, KMT2C, CEP57, TCEA1, SYF2, PLAGL2, C11orf58, CLIC4, PSMC1, CNBP, AKNA, AFTPH, RPL5, ARF6, STMN1, PLRG1, CD19, FYN, RPL7A, TEX261, SUPT6H, RPS4X, TMEM156, NIBAN1,
OCIAD1, PCF11, CCT4, SMIM14, SENP1, BCAS4, SOS2, RPS15A, PPP4R3A, TXNIP, RPS8, DDX21, JUNB, RHOA, ANP32B, STIM2, KLF12, EEF2, SERPINB9, CD22, PROSER1, WAC, LPGAT1, RPL4, BRD2,
SETD7, RPL19, ANAPC16, RPL22, STT3B, FAM78A, JAKMIP2, RBBP6, NSD2, TMED8, TLR10, ARHGAP11A, MAP1LC3B, NIN, YWHAE, PPP2R5E, MEF2C, ZNF609, WARS1, BUD31, FYTTD1, NUF2, PLEKHA2, ARF1, CEBPB,
EDEM1, SLC7A11, CEBPG, PMAIP1, OSBPL8, RGS16, DCP2, METAP1, CDC45, DEK, EIF4H, PDCD4, XRCC6, MTPN, CARS1, MBNL1, USP47, RBM4, RPS23, HLTF, SEL1L, PRKACB, VAPA, HLCS, MKNK2,
LANCL1, PRKAR1A, BCAT1, RTN4, ATP2A3, REV3L, TBPL1, ZNF770, TSC22D3, SLC39A9, MCM6, TOP2A, RPL39L, HERPUD1, RFC3, RNF19B, GPT2, TNF, UQCRB, ATP11B, FIP1L1, DST, FAM53B, SLC16A6, RPS17,
IFRD1, MCM3, HMGB2, CENPE, EIF3A, TOR3A, BRD4, GOT1, CBX5, PCM1, RPL3, CLASP2, NSD1, LONP1, CHD1, SMAD2, TMSB4X, C12orf75, MKI67, TMEM18, BAZ1B, STK17B, LDHB, BIRC5, ZNF638,
RPL9, XBP1, ZMYM2, CHD9, GHITM, PRKCD, GAPDH, RPSA, HACD2, PLCXD1, MTX3, PRELID3B, USP22, EIF4E, RSL24D1, TPT1, HMGN2, SLC25A24, CNDP2, PTPRC, TARS1, KIF2C, S1PR2, RIC1, EXOSC6,
GSPT1, KPNA4, ARHGDIB, CBX4, HEG1, DUT, RPL36A, GRK2, RPS7, DDIT4, HNRNPC, PPP4R2, LARS1, GDI2, H2AZ1, HNRNPA1, CD79A, PPIG, NR3C1, RPL34, KPNA1, KCNN3, RPS3, GRB2, ASPM,
TGOLN2, RPL10, CREBBP, PTPN6, PLEK, RPL6, CDK14, PPP1R18, PCK2, FAM107B, MEF2A, SLC39A8, ACTR10, BPNT1, MOB3A, CEP170, VGLL4, RNF185, EEF1B2, RNF187, SLC44A2, FTH1, CSNK2A1, MYO9A, RRM1,
LYL1, PTEN, SAFB, ITGB2, GALNT1, SETX, FCF1, MYBL1, YY1, TMBIM6, HMGN1, BCOR, OGFRL1, BPTF, DNAJC10, CCPG1, SLC38A2, SNRPB, PCNA, SUSD6, CGGBP1

Gene set: CPI360 KARPAS-422 GSE62056
Study: GSE62056
